# CPC004 VCAP 6H-carbinoxamine maleate-10.0

Organism: Homo sapiens
Source: Enrichr library LINCS L1000 Chem Pert
Set type: genes differentially expressed after treatment with a drug or compound
Resource: https://clue.io/

Up-regulated or higher (20):
AKR1C1 ALG12 ATP5PD BNIP3L CASP10 CCNF CDK10 CIB2 CYP2A7 ECEL1 EHD1 EIF1AX ERAP1 FAM20B FEZ2 GCAT SMARCA4 TFDP1 WDR26 ZPBP

Down-regulated or lower (38):
- ACTG1 (actin gamma 1)
- APC2 (APC regulator of Wnt signaling pathway 2)
- AQP1 (aquaporin 1 (Colton blood group))
- BIRC5 (baculoviral IAP repeat containing 5)
- BRD3OS (BRD3 opposite strand)
- CA5BP1 (carbonic anhydrase 5B pseudogene 1)
- CCNC (cyclin C)
- CDKN2A (cyclin dependent kinase inhibitor 2A)
- CGA (glycoprotein hormones, alpha polypeptide)
- COPS7B (COP9 signalosome subunit 7B)
- CSGALNACT2 (chondroitin sulfate N-acetylgalactosaminyltransferase 2)
- CTDP1 (CTD phosphatase 1)
- CUL9 (cullin 9)
- DECR2 (2,4-dienoyl-CoA reductase 2)
- GABPB1 (GA binding protein transcription factor subunit beta 1)
- GMFB (glia maturation factor beta)
- IFNA14 (interferon alpha 14)
- IGHM (immunoglobulin heavy constant mu)
- ITSN2 (intersectin 2)
- KIF22 (kinesin family member 22)
- NOX4 (NADPH oxidase 4)
- NPM1 (nucleophosmin 1)
- NPR2 (natriuretic peptide receptor 2)
- NTRK2 (neurotrophic receptor tyrosine kinase 2)
- PLSCR2 (phospholipid scramblase 2)
- PLXDC1 (plexin domain containing 1)
- PPIA (peptidylprolyl isomerase A)
- PPP1R14B (protein phosphatase 1 regulatory inhibitor subunit 14B)
- PRNP (prion protein (Kanno blood group))
- RFX1 (regulatory factor X1)
- RPA1 (replication protein A1)
- RREB1 (ras responsive element binding protein 1)
- SATB1 (SATB homeobox 1)
- SEC63 (SEC63 protein translocation regulator)
- SLC29A1 (solute carrier family 29 member 1 (Augustine blood group))
- SMYD3 (SET and MYND domain containing 3)
- ZSWIM1 (zinc finger SWIM-type containing 1)
- ZWINT (ZW10 interacting kinetochore protein)
